# LJP006 BT20 24H-BMS-387032-10

Organism: Homo sapiens
Source: Enrichr library LINCS L1000 Chem Pert
Set type: genes differentially expressed after treatment with a drug or compound
Resource: https://clue.io/

Up-regulated or higher (136):
STXBP6, GUCY1B1, ENPP1, BLNK, CHI3L1, SELENOP, GUK1, FOLR1, SLIT2, LOC390940, NME1, BCHE, ITGB7, SAMSN1, FLRT2, LAMP3, ANKRD36B, CCL4, METRN, ALB, DPY19L1, STC1, TM7SF2, GPM6A, SLC16A7,
ECM1, TF, ZNF91, CD36, TYROBP, RBP4, PPBP, ASPN, NDFIP1, SERPIND1, FGL1, BACE2, PILRB, CPD, CTBS, ENPP2, DEFB1, GNB5, REEP5, TPP1, GOLGA8B, THY1, H1-2, TIMP3, CREB1,
ITM2A, AHSG, ATP2B1, PSPH, GPNMB, PLVAP, TSPAN13, ECHDC2, SRPRA, WSB1, P4HA1, MAST4, BSG, SFRP1, SDC2, CCL20, CFB, MXRA7, IDS, EGR1, FST, ID2, TFPI, ALDH6A1, CPE,
IFRD2, AMBP, DYNLT3, SCD, MBP, GSAP, CTSV, LTBP1, PLEKHB1, ESR1, KCNMA1, SST, COL11A1, DOK5, HSPA13, ADD3, FRY, ASNS, SCARB2, TRA2A, SLC39A6, UFM1, POLR2L, ALG13, VEGFA,
TSPAN7, BTG3, ENO2, EREG, ORM1, SOCS2, CLC, CXCL8, STK38L, TTC3, PVALB, HCLS1, RSAD2, CYP51A1, TREM1, CD320, IDE, LYN, THBS4, FAM162A, CFI, CD74, MXRA5, KDELR1, XAF1,
GGH, SSR4, TGOLN2, MCFD2, NREP, AZGP1, SCG5, SLC39A8, IGFBP2, DENND2D, PCBP2

Down-regulated or lower (140):
- ADGRG2 (adhesion G protein-coupled receptor G2)
- ADGRG6 (adhesion G protein-coupled receptor G6)
- ADM (adrenomedullin)
- AHNAK (AHNAK nucleoprotein)
- AKR1B10 (aldo-keto reductase family 1 member B10)
- APOBEC3B (apolipoprotein B mRNA editing enzyme catalytic subunit 3B)
- ARHGAP29 (Rho GTPase activating protein 29)
- ARID4B (AT-rich interaction domain 4B)
- ASPM (assembly factor for spindle microtubules)
- ATMIN (ATM interactor)
- AURKA (aurora kinase A)
- B4GALT5 (beta-1,4-galactosyltransferase 5)
- BASP1 (brain abundant membrane attached signal protein 1)
- BLCAP (BLCAP apoptosis inducing factor)
- BMP7 (bone morphogenetic protein 7)
- CAB39 (calcium binding protein 39)
- CBR3 (carbonyl reductase 3)
- CCNA2 (cyclin A2)
- CCNB2 (cyclin B2)
- CD24 (CD24 molecule)
- CDC20 (cell division cycle 20)
- CDC25B (cell division cycle 25B)
- CDC42EP4 (CDC42 effector protein 4)
- CDK19 (cyclin dependent kinase 19)
- CDKN2A (cyclin dependent kinase inhibitor 2A)
- CENPA (centromere protein A)
- CENPE (centromere protein E)
- CENPF (centromere protein F)
- CLTA (clathrin light chain A)
- CRYBG1 (crystallin beta-gamma domain containing 1)
- CSE1L (chromosome segregation 1 like)
- CSNK1D (casein kinase 1 delta)
- CTBP2 (C-terminal binding protein 2)
- CYP1B1 (cytochrome P450 family 1 subfamily B member 1)
- DEK (DEK proto-oncogene)
- DLGAP5 (DLG associated protein 5)
- DNAJB1 (DnaJ heat shock protein family (Hsp40) member B1)
- EGFR (epidermal growth factor receptor)
- EIF6 (eukaryotic translation initiation factor 6)
- ERBB2 (erb-b2 receptor tyrosine kinase 2)
- FGFR2 (fibroblast growth factor receptor 2)
- FHL2 (four and a half LIM domains 2)
- FN1 (fibronectin 1)
- FOXJ3 (forkhead box J3)
- FOXO3 (forkhead box O3)
- GATA3 (GATA binding protein 3)
- GLDC (glycine decarboxylase)
- GNAQ (G protein subunit alpha q)
- GPSM2 (G protein signaling modulator 2)
- GPX2 (glutathione peroxidase 2)
- H2AX (H2A.X variant histone)
- HMGCS1 (3-hydroxy-3-methylglutaryl-CoA synthase 1)
- HMOX1 (heme oxygenase 1)
- HOXB7 (homeobox B7)
- HOXC6 (homeobox C6)
- HSPA1A (heat shock protein family A (Hsp70) member 1A)
- HSPA8 (heat shock protein family A (Hsp70) member 8)
- IGFBP4 (insulin like growth factor binding protein 4)
- IGFBP5 (insulin like growth factor binding protein 5)
- IGFBP6 (insulin like growth factor binding protein 6)
- IGSF3 (immunoglobulin superfamily member 3)
- INHBB (inhibin subunit beta B)
- IST1 (IST1 factor associated with ESCRT-III)
- KAZN (kazrin, periplakin interacting protein)
- KIF23 (kinesin family member 23)
- KLF4 (KLF transcription factor 4)
- KRT14 (keratin 14)
- KRT15 (keratin 15)
- KRT17 (keratin 17)
- KRT23 (keratin 23)
- KRT5 (keratin 5)
- LASP1 (LIM and SH3 protein 1)
- LBR (lamin B receptor)
- LY6D (lymphocyte antigen 6 family member D)
- MAFF (MAF bZIP transcription factor F)
- MALL (mal, T cell differentiation protein like)
- MKI67 (marker of proliferation Ki-67)
- MMP7 (matrix metallopeptidase 7)
- MYBL1 (MYB proto-oncogene like 1)
- NDC80 (NDC80 kinetochore complex component)
- NEDD9 (neural precursor cell expressed, developmentally down-regulated 9)
- NEK2 (NIMA related kinase 2)
- NMI (N-myc and STAT interactor)
- NNMT (nicotinamide N-methyltransferase)
- NOTCH2 (notch receptor 2)
- NR2F6 (nuclear receptor subfamily 2 group F member 6)
- NUCKS1 (nuclear casein kinase and cyclin dependent kinase substrate 1)
- NUSAP1 (nucleolar and spindle associated protein 1)
- OPN3 (opsin 3)
- PACSIN2 (protein kinase C and casein kinase substrate in neurons 2)
- PCNA (proliferating cell nuclear antigen)
- PHF20 (PHD finger protein 20)
- PI3 (peptidase inhibitor 3)
- PLK1 (polo like kinase 1)
- PRKCD (protein kinase C delta)
- PSMD11 (proteasome 26S subunit, non-ATPase 11)
- PUF60 (poly(U) binding splicing factor 60)
- PUM1 (pumilio RNA binding family member 1)
- RAB22A (RAB22A, member RAS oncogene family)
- RAE1 (ribonucleic acid export 1)
- RANBP2 (RAN binding protein 2)
- RARRES1 (retinoic acid receptor responder 1)
- RIN2 (Ras and Rab interactor 2)
- RNPS1 (RNA binding protein with serine rich domain 1)
- RRAS2 (RAS related 2)
- S100A2 (S100 calcium binding protein A2)
- S100A7 (S100 calcium binding protein A7)
- SERPINB5 (serpin family B member 5)
- SFN (stratifin)
- SLC16A3 (solute carrier family 16 member 3)
- SMC4 (structural maintenance of chromosomes 4)
- SOX9 (SRY-box transcription factor 9)
- SPRR1A (small proline rich protein 1A)
- SPTBN1 (spectrin beta, non-erythrocytic 1)
- TAB2 (TGF-beta activated kinase 1 (MAP3K7) binding protein 2)
- TBL1XR1 (TBL1X/Y related 1)
- TCF7L1 (transcription factor 7 like 1)
- TFAP2C (transcription factor AP-2 gamma)
- TIMM9 (translocase of inner mitochondrial membrane 9)
- TIPARP (TCDD inducible poly(ADP-ribose) polymerase)
- TLE4 (TLE family member 4, transcriptional corepressor)
- TOP2A (DNA topoisomerase II alpha)
- TPD52L1 (TPD52 like 1)
- TPX2 (TPX2 microtubule nucleation factor)
- TRAPPC3 (trafficking protein particle complex subunit 3)
- TRIM16 (tripartite motif containing 16)
- TRIM29 (tripartite motif containing 29)
- TXLNA (taxilin alpha)
- TXNRD1 (thioredoxin reductase 1)
- U2AF1 (U2 small nuclear RNA auxiliary factor 1)
- UBE2C (ubiquitin conjugating enzyme E2 C)
- UBE2I (ubiquitin conjugating enzyme E2 I)
- USP22 (ubiquitin specific peptidase 22)
- VAPB (VAMP associated protein B and C)
- VCP (valosin containing protein)
- WDR82 (WD repeat domain 82)
- WEE1 (WEE1 G2 checkpoint kinase)
- YWHAE (tyrosine 3-monooxygenase/tryptophan 5-monooxygenase activation protein epsilon)
- ZC3H11A (zinc finger CCCH-type containing 11A)
- ZC3H4 (zinc finger CCCH-type containing 4)
